Organism: Homo sapiens
Source: Harmonizome dataset LINCS L1000 CMAP Signatures of Differentially Expressed Genes for Small Molecules
Set type: small molecule perturbation
Association: gene-small molecule associations by differential expression of gene following small molecule perturbation
Measurement: gene expression by L1000 assay

Increased expression (20):
1060P11.3, CD55, DCN, DDIT4, DHRS2, DIPK1A, DNAJB9, GJA1, HMOX1, HSP90B1, HSPA1A, HSPA6, HYOU1, INSIG1, JCHAIN, MPPED2, SEL1L3, SPRY1, SRGN, XBP1

Decreased expression (7):
IL1RN, GPX3, DKK1, IL1B, DICER1, G0S2, SLC26A2

Gene set: BRD-K84709232_Caffeic acid phenethyl ester_PC3_6.0_h_10.0_um
